# Gain-Of-Function G9A Drive Oncogenesis GSE147419 1

Organism: Homo sapiens
Source: Enrichr library RNAseq Automatic GEO Signatures Human
Set type: genes differentially expressed between conditions of a GEO RNA-seq study

Up-regulated or higher (250):
PMM1, RNASEK, BMP4, TMEM143, CD59, LAYN, CYP1B1, TESK1, HPCAL1, IFI27, DYNLRB1, CDK18, MAP3K11, NR1D1, PINK1, UQCC4, SERPINB2, H3P6, SLC45A2, BAD, KLF10, KDELR2, TSPAN10, HBEGF, UBE2S,
MARCHF4, RNASEK-C17orf49, RABGEF1, IRF2BP1, MMP1, STUB1, CPNE7, ZBTB45P2, CATSPERT, ORAI1, RP4-614O4.11, CCDC148, CLEC14A, PTX3, PLIN2, CLTB, H2BC11, RP11-176H8.1, PHLDA2, NR2F6, ATF3, BLTP3B, PSMB5, IGFBP3, ITGB3,
TUBB3, NTMT1, EVA1B, TCAF2, SMIM3, RGPD1, RP11-561B11.2, MARCKS, TRAPPC5, AC241585.1, C12orf75, MSANTD3-TMEFF1, SPHK1, RCE1, SEMA3C, IPPK, YBX3, CYP1A1, FOXD1, RP11-421N8.1, LARP6, GPHRA, ZDHHC24, NTN4, RRAS2,
DENND10, CLDN1, DAPK3, MYL9, SAT1, COL1A2, SPECC1L-ADORA2A, AC004057.1, BEX5, IFI6, GPR137B, SEZ6L2, PLAT, CFHR1, LSM10, CTSD, SERPINE1, TXNL4A, FAM89B, H2AC19, UBTD1, IER3, RP11-762I7.5, CLMB, RP5-994D16.11,
RTL5, NICOL1, SERPINE2, TRIM58, SERPINA1, CARD19, SIDT2, SQOR, ZNF358, RPL39L, AC090498.1, DNAJB4, MZT2B, EMG1, MMP3, RP11-295K3.1, POC1B-GALNT4, FCRLA, GPX4, S1PR1, CCN3, RELL2, TOLLIP, FTH1, SHARPIN,
SPP1, ZNF565, ATP6V0E1, PLEKHG4, QSOX1, NDUFS8, LPXN, PTGER3, GATA6, UBE2M, OSR1, RBPMS, ATP6V1F, MOB4, AVPI1, KBTBD11-OT1, KCTD4, NRG1, PHF13, NRSN2, ICAM1, RFLNA, FAAP20, TSNAX-DISC1, PRSS23,
H2AC6, FAM174C, RP11-438J1.1, SYTL3, SMYD3, H4C14, EPHA4, STXBP6, GEM, FBXO27, ZNF790, PLA2G4C, HIGD2A, CTSK, ARL4C, AAR2, SH3RF1, ISY1-RAB43, TST, BCL2, DPP4, AMIGO3, MYCT1, GORASP2, FSBP,
TMEM179B, RP11-500M8.7, DGCR6, TIMP3, GPER1, FOXE1, DKK1, PRSS35, OR10Y1P, STMN3, KRT7, SPG21, TRNP1, DUSP14, THAP4, HES7, LA16C-306E5.2, CLIP3, TMEM200A, MLLT11, PRRX1, APOLD1, CAPN5, ZNF697, F3,
SH3BP4, CORO7-PAM16, CDIPT, MCOLN1, AC127070.1, IL16, SPRY2, SENP3, COX5B, LYPD6B, LY6E, LOX, RCAN1, MRPS11, ABCD1, RAB5IF, CEBPB, ATP6V1E1, MPDU1, SCAMP3, QPRT, KIAA0930, OAF, FJX1, NOP10,
SUPV3L1, RPSAP52, KCNK2, ACOT7, HMOX1, SCAND1, PLPPR2, TNFAIP3, CST3, GLUL, PEA15, TAF10, JCAD, MGAT1, FSCN1, NPDC1, MAD2L1BP, SHROOM2, VEGFC, CD36, ANAPC13, EPAS1, KCNE4, EMC6, SLX1B

Down-regulated or lower (250):
AC002310.11, AC007192.4, AC007325.4, AC026348.1, AC096949.1, ADAMTS12, ADAMTS5, AFDN, AKAP1, ALDH1L2, ALMS1, ANTXR1, ARHGEF10, ARL17A, ASNS, ASPM, ATG16L2, ATP10D, ATRX, B3GNT5, BACC1, BFSP1, BLOC1S5-TXNDC5, BLOC1S6, BOD1L1,
BPTF, BRCA1, BRWD1, BRWD3, BTN3A2, C1orf226, C22orf46P, C6orf120, CAVIN4, CBX5, CCDC88A, CDCA7, CEMIP, CENPE, CENPF, CEP112, CEP152, CEP162, CEP250, CEP295, CEP350, CFH, CH17-64J14.4, CH507-42P11.8, CHD2,
CHRNA1, CHRNB1, CLCN5, CNTRL, COL11A1, COL12A1, COL27A1, COL4A5, COL8A1, COLEC12, CROCC, CRYBG3, CTRL, CUL9, DDO, DDX11, DGKD, DMBT1, DST, DYNC2H1, DYSF, EHMT2, ELK4, ENO1P1, ENPP1,
EP400, EPB41L3, EPHB1, FABP3, FADS3, FAM47E-STBD1, FAXC, FBXO15, FLG, FMNL1, FZD6, GAB1, GALNT4, GALNT7, GCC2, GOLGA3, GOLGA4, GOLGB1, GON4L, HAUS6P3, HLA-DRA, HLA-DRB4, HMGCS1, HSP90AA1, HSPA1B,
HTR1F, HTT, IKBKGP1, IQCJ-SCHIP1, IQGAP3, ITGA2, ITGA7, KIAA0408, KIRREL1, KNL1, KPRP, KTN1, LCA5, LDAH, LIMS3, LOC102724594, LRRC37A4P, LY6G5B, MACF1, MACROH2A2, MAN2C1, MATCAP1, MCC, MDC1, MECOM,
MEGF10, MGA, MKI67, MMP11, MPV17L, MRC2, MSH5-SAPCD1, MT-ND4L, MTCO2P16, MTMR9LP, MYBPH, MYH10, MYLK, MYO1D, MYO1E, MYO5B, MYOF, NCR3LG1, NES, NF1, NFASC, NGFR, NIN, NIPBL, NPIPA5,
NSFP1, OLFML3, OTUD3, PALLD, PAPLN, PAPPA2, PCDHA4, PDE10A, PDLIM3, PHF10, PHF3, PIF1, PIGCP1, PKIB, PLA2G4B, PLAU, PLCXD3, POTEC, POU2F1, PPRC1, PRDM2, PRICKLE1, PSAT1, PSIP1, PTPRB,
PTPRD, PTPRF, RAB15, RAB3B, RANBP2, RASA1, RBM12B, RBM6, RGPD5, RNF24, ROCK2, RP11-244H3.4, RP11-411B6.6, RP11-468E2.1, RP11-598P20.5, RP11-745O10.4, RP11-793H13.10, RP4-583P15.15, SCAF11, SCN5A, SEMA4C, SEMA6B, SEMA7A, SERPINB7, SIX1,
SLC25A15, SLC25A37, SLC6A15, SLTM, SLX1A, SMC6, SMCHD1, SMG1P4, SMIM11, SNAP25, SPG11, SRBD1, SRP9P1, SYNE1, SYT7, TAF1, TBC1D3L, TBC1D5, TCEANC2, TCOF1, TCTN1, TGM2, THSD4, TIE1, TIGD7,
TNNT2, TOP2B, TPPP3, TPR, TRIP11, TSPAN9, TSSK6, TTN, TULP4, U2SURP, UBE2F-SCLY, UPF2, UPK3BL1, VPS13C, WASH5P, WNT5A, WNT9A, ZBTB20, ZBTB8A, ZDHHC6, ZFP62, ZKSCAN1, ZNF185, ZNF462, ZNF770

Study: GSE147419
